# CPC005 HA1E 24H-periplocymarin-10.0

Organism: Homo sapiens
Source: Enrichr library LINCS L1000 Chem Pert
Set type: genes differentially expressed after treatment with a drug or compound
Resource: https://clue.io/

Up-regulated or higher (125):
- ABCA5 (ATP binding cassette subfamily A member 5)
- ABCF2 (ATP binding cassette subfamily F member 2)
- ACO2 (aconitase 2)
- ADCYAP1 (adenylate cyclase activating polypeptide 1)
- ADRA2A (adrenoceptor alpha 2A)
- ADRA2C (adrenoceptor alpha 2C)
- AKR1B1 (aldo-keto reductase family 1 member B)
- AP1S1 (adaptor related protein complex 1 subunit sigma 1)
- AP2S1 (adaptor related protein complex 2 subunit sigma 1)
- APOE (apolipoprotein E)
- APOO (apolipoprotein O)
- ARHGAP28 (Rho GTPase activating protein 28)
- ARL6IP4 (ARF like GTPase 6 interacting protein 4)
- ARPC4 (actin related protein 2/3 complex subunit 4)
- ASMTL (acetylserotonin O-methyltransferase like)
- ATP2B1 (ATPase plasma membrane Ca2+ transporting 1)
- ATP5F1D (ATP synthase F1 subunit delta)
- ATXN10 (ataxin 10)
- BAHCC1 (BAH domain and coiled-coil containing 1)
- BCL6 (BCL6 transcription repressor)
- C2CD2L (C2CD2 like)
- CA14 (carbonic anhydrase 14)
- CA4 (carbonic anhydrase 4)
- CALCOCO1 (calcium binding and coiled-coil domain 1)
- CCDC51 (coiled-coil domain containing 51)
- CCND2 (cyclin D2)
- CDX2 (caudal type homeobox 2)
- CENPS (centromere protein S)
- CEP76 (centrosomal protein 76)
- CFH (complement factor H)
- CGA (glycoprotein hormones, alpha polypeptide)
- CNOT9 (CCR4-NOT transcription complex subunit 9)
- CNTNAP2 (contactin associated protein 2)
- COG5 (component of oligomeric golgi complex 5)
- COL1A1 (collagen type I alpha 1 chain)
- CPLX2 (complexin 2)
- CXCL13 (C-X-C motif chemokine ligand 13)
- CXCR5 (C-X-C motif chemokine receptor 5)
- CYTH1 (cytohesin 1)
- DDX28 (DEAD-box helicase 28)
- DNAJC2 (DnaJ heat shock protein family (Hsp40) member C2)
- DOCK1 (dedicator of cytokinesis 1)
- DOP1A (DOP1 leucine zipper like protein A)
- DPM2 (dolichyl-phosphate mannosyltransferase subunit 2, regulatory)
- DTNB (dystrobrevin beta)
- EED (embryonic ectoderm development)
- EFHC1 (EF-hand domain containing 1)
- EPS15 (epidermal growth factor receptor pathway substrate 15)
- ESR1 (estrogen receptor 1)
- F3 (coagulation factor III, tissue factor)
- FAM234B (family with sequence similarity 234 member B)
- FBXO9 (F-box protein 9)
- FCGR2C (Fc gamma receptor IIc (gene/pseudogene))
- FXYD3 (FXYD domain containing ion transport regulator 3)
- GFRA2 (GDNF family receptor alpha 2)
- GNAS (GNAS complex locus)
- GPC5 (glypican 5)
- HAVCR1 (hepatitis A virus cellular receptor 1)
- HDAC6 (histone deacetylase 6)
- HINT1 (histidine triad nucleotide binding protein 1)
- HIVEP3 (HIVEP zinc finger 3)
- HSPG2 (heparan sulfate proteoglycan 2)
- HUNK (hormonally up-regulated Neu-associated kinase)
- HUS1 (HUS1 checkpoint clamp component)
- ICA1 (islet cell autoantigen 1)
- ICOS (inducible T cell costimulator)
- IL12A (interleukin 12A)
- IL16 (interleukin 16)
- ITCH (itchy E3 ubiquitin protein ligase)
- JAK1 (Janus kinase 1)
- KCNK1 (potassium two pore domain channel subfamily K member 1)
- KIF2C (kinesin family member 2C)
- KLC2 (kinesin light chain 2)
- KLHL26 (kelch like family member 26)
- KPNB1 (karyopherin subunit beta 1)
- KRT5 (keratin 5)
- LAMB1 (laminin subunit beta 1)
- LDB3 (LIM domain binding 3)
- LIMK1 (LIM domain kinase 1)
- LSM14A (LSM14A mRNA processing body assembly factor)
- MAPRE3 (microtubule associated protein RP/EB family member 3)
- MARS1 (methionyl-tRNA synthetase 1)
- MTNAP1 (mitochondrial nucleoid associated protein 1)
- NPHS1 (NPHS1 adhesion molecule, nephrin)
- NPM1 (nucleophosmin 1)
- NPR1 (natriuretic peptide receptor 1)
- NPRL3 (NPR3 like, GATOR1 complex subunit)
- NR4A2 (nuclear receptor subfamily 4 group A member 2)
- NUDT21 (nudix hydrolase 21)
- OLFML1 (olfactomedin like 1)
- OXSR1 (oxidative stress responsive kinase 1)
- PAK1 (p21 (RAC1) activated kinase 1)
- PEA15 (proliferation and apoptosis adaptor protein 15)
- PPP1CA (protein phosphatase 1 catalytic subunit alpha)
- PRAF2 (PRA1 domain family member 2)
- PRDM13 (PR/SET domain 13)
- PTGES (prostaglandin E synthase)
- PTMA (prothymosin alpha)
- PTP4A2 (protein tyrosine phosphatase 4A2)
- PTPA (protein phosphatase 2 phosphatase activator)
- RAD50 (RAD50 double strand break repair protein)
- RALBP1 (ralA binding protein 1)
- RBPMS (RNA binding protein, mRNA processing factor)
- SIGLEC8 (sialic acid binding Ig like lectin 8)
- SPICE1 (spindle and centriole associated protein 1)
- SPIDR (scaffold protein involved in DNA repair)
- STK38 (serine/threonine kinase 38)
- TAF1A (TATA-box binding protein associated factor, RNA polymerase I subunit A)
- TAFAZZIN (tafazzin, phospholipid-lysophospholipid transacylase)
- TBC1D1 (TBC1 domain family member 1)
- TFPI (tissue factor pathway inhibitor)
- TIMM44 (translocase of inner mitochondrial membrane 44)
- TMEM161A (transmembrane protein 161A)
- TMEM63A (transmembrane protein 63A)
- TNPO2 (transportin 2)
- TRAM2 (translocation associated membrane protein 2)
- TSKU (tsukushi, small leucine rich proteoglycan)
- UBE2C (ubiquitin conjugating enzyme E2 C)
- WASHC3 (WASH complex subunit 3)
- ZFYVE9 (zinc finger FYVE-type containing 9)
- ZNF365 (zinc finger protein 365)
- ZNF821 (zinc finger protein 821)
- ZNF83 (zinc finger protein 83)
- ZSCAN12 (zinc finger and SCAN domain containing 12)
- ZYX (zyxin)

Down-regulated or lower (232):
ABCB6, ABCC3, ABCE1, ABCF2, ABHD5, ABHD6, ACOX1, ACOX3, ACTR8, ADAM20, ADCY2, ADGRB3, ADH5, ADO, AFM, AGXT, AKAP13, AKT1, AKT3, ALPK3, AMACR, ANAPC5, AP1M2, AP3D1, APBB2,
APIP, ARFGEF1, ARHGAP11A, ARHGEF16, ARPP19, ATP5PB, ATP6V1D, ATXN7L1, AVIL, BABAM2, BBIP1, BCLAF1, BIRC2, BLOC1S1, BLVRA, BNC2, C19orf53, C3, C6orf120, CALCRL, CALM1, CALM3, CALR, CALU, CAMK2B,
CANT1, CAPN1, CASC3, CASQ2, CCHCR1, CCKAR, CD24, CD28, CD3E, CD7, CDC14B, CDC25A, CDKN2D, CEBPB, CEBPD, CENPC, CEP135, CEP68, CEP72, CEP85, CFLAR, CHIC2, CIZ1, CLDN18, CLU,
CLXN, CNPPD1, CNTNAP1, COCH, COPB2, COPZ2, COX5A, CPNE6, CPSF1, CRBN, CREB1, CREM, CRKL, CRY2, CRYBB1, CSNK2A1, CSPG4, CYP2D6, CYP2E1, CYP4B1, DAB2, DBP, DCAF16, DCAF6, DCC,
DCK, DDX3X, DEFB1, DHRS2, DIDO1, DLK2, DNAH3, DNAJC4, DOCK6, DOCK9, DOK4, DRD1, DTX2, DTYMK, EDN3, EHMT1, EIF3M, ELAVL1, ELK1, EMC8, EML3, EMP1, ENSA, EPOR, EPRS1,
ETV2, ETV6, FAM135A, FAM222B, FASTKD2, FGFR2, FIS1, FLAD1, FN1, FOXJ1, FOXO4, FPR3, FUBP1, FZD9, GABPB1-IT1, GADD45B, GALNT10, GAPDH, GART, GET1, GFI1, GGA1, GJB3, GOLPH3, GPATCH8,
GRM1, GRN, GTF2H3, GZMK, H2BC8, HDGFL3, HDLBP, HEBP1, HESX1, HFE, HLF, HLTF, HSD17B12, HUS1, ID4, IDH2, IHH, IL6, JMJD7, KDELR2, KDSR, KXD1, LYRM1, MAPKAPK2, MCOLN1,
MYO10, NAV2, NET1, NOTCH1, NPEPL1, NR1I2, NT5DC2, NUP133, NUS1P3, OGT, OXSM, PAK6, PCDH1, PCLAF, PLK1, PLXNA1, PMM2, POLG2, PPP1R17, PRB1, PRDX6, PSMG1, PTGER4, PTK2B, PTPN21,
PXN, RADX, RECK, RETREG2, RFC2, RGS5, RPL18, RSU1, SHB, SIKE1, SLC75A1, SNCA, SNHG20, SSTR3, STIMATE, STXBP2, SUGCT, THAP11, TIMCC, TMED10, TMEM258, TOP2A, TP53BP1, TRIM2, TXLNA,
VIPAS39, WDR26, WNT6, XBP1, XPNPEP3, ZDHHC6, ZSWIM1
